Organism: Homo sapiens
Source: ChEA3 benchmark signatures
Content: genes that go down after a single transcription factor is knocked out, knocked down or overexpressed (GEO study)

Genes (274):
ABTB2, ACAT2, ACIN1, ACP2, ADCY10, ADI1, AGAP1, AGPAT2, ANKRA2, ANXA11, ARCN1, ARHGEF5, ARID1A, ARID3A, ATP2A2, ATP6V1C1, AURKA, AXIN1, BCAR3, BCLAF1, BHLHE22, BRD2, BRF1, CABLES2, CAPN15,
CAT, CCDC88A, CCN2, CCNB1, CCNI2, CCR2, CD164, CD1C, CD320, CDC25B, CDC25C, CDCA2, CDCA4, CDCA5, CDCA8, CDK5, CDKN3, CENPA, CHAF1B, CHD7, CHST2, CITED2, CLEC2D, CLIC6, CLLU1-AS1,
CLTCL1, CNBP, CNKSR3, CNOT3, COPS2, COX19, CPA4, CREBBP, CTDSP1, CXCR3, CYP1B1, DAP, DBNDD1, DCAF6, DDIT3, DDX46, DEAF1, DENND1A, DGCR6, DHX34, DLL1, DMAP1, DMXL1, DNAJB12, DNAJB9,
DNMT1, DOCK6, DOHH, E2F7, E2F8, EFNA4, EIF4G1, ELF2, EOMES, EPB41L3, EPS8, ERLEC1, FAM117B, FAM162A, FAM193A, FAM76B, FAM8A1, FAT1, FBXO30, FHL2, FLNB, FOXK1, FOXM1, FRMD8, FTH1P3,
G3BP1, GADD45B, GALM, GAR1, GET1, GMNN, GMPPA, GOLGA3, GOLGB1, GPATCH4, GPER1, GPI, GPR132, H2BC8, HACD2, HCFC1, HEG1, HEMK2, HIC2, HLA-F, HMBOX1, HMCES, HMGB2, HMOX1, HNRNPA1P33,
HNRNPC, HNRNPLL, HNRNPM, HSPA1L, IER3IP1, IL5RA, IP6K2, IRAK1, IRF2BPL, ITM2A, JCHAIN, KIAA0930, KIF20B, KNL1, LARGE1, LARP7, LMNB2, LRIG1, LRRC45, LSG1, LUC7L, LUC7L3, MANF, MCM2, MCM6,
MED22, MFAP3, MICU1, MKI67, MMAB, MOB1B, MOSPD1, MUC13, MYH10, MYH9, MZF1, NCOA6, NCOR2, NEK2, NETO1, NOL12, NSMCE3, NUDT15, NUMA1, NUP210, NXT2, OAZ2, ORC1, OSTC, PBK,
PEG10, PHACTR4, PHLDB2, PI4K2B, PIK3AP1, PIN1, PKN3, PLCG1, PLIN5, PLXNB2, PNOC, POFUT2, POLR3F, POU2F1, PPIB, PRKCH, PSIP1, PSMD8, PSORS1C1, PTAFR, PTGER2, PTGES3, PYGO2, QRSL1, RAB11FIP3,
RAB40C, RAPGEF1, RAPGEF2, RASSF1, REV1, RFC3, RFX1, RNF220, RNFT2, RPL14, RPL23AP64, RPL8, RRBP1, RREB1, RSRC2, SAC3D1, SALL2, SASH1, SEC16A, SELENOO, SERINC2, SET, SGK1, SIX5, SKA3,
SLAMF7, SLC30A5, SLX4, SMC4, SNN, SORBS2, SPEN, SRPRA, SRRT, SRSF6, STK11, SUV39H1, TENT5C, TESK1, TGDS, TMEM9B, TMT1A, TPI1, TRAIP, TRMT10C, TRRAP, TSPYL2, TUBA1B, TXLNG, TYMS,
UBP1, UFM1, UPF2, UPF3B, USF2, USP1, USP33, USP39, VAC14, VCPKMT, WAC, WDR26, WDR6, XBP1, ZC3H15, ZC3HAV1, ZDHHC12, ZKSCAN5, ZMYND19, ZNF609, ZNF772, ZNF784, ZNF830, ZWINT

Experiment: POU2F1 KD HUMAN GSE50588 CREEDSID GENE 2799 DOWN
